LJP005 MDAMB231 3H-ruxolitinib-10
Homo sapiens, Enrichr library LINCS L1000 Chem Pert

Set type: genes differentially expressed after treatment with a drug or compound
Resource: https://clue.io/

Up-regulated or higher (30):
- BEX3 (brain expressed X-linked 3)
- CA2 (carbonic anhydrase 2)
- CETN2 (centrin 2)
- COL15A1 (collagen type XV alpha 1 chain)
- CTTN (cortactin)
- CXCL8 (C-X-C motif chemokine ligand 8)
- CXCL9 (C-X-C motif chemokine ligand 9)
- DDIT4 (DNA damage inducible transcript 4)
- DDR2 (discoidin domain receptor tyrosine kinase 2)
- DHCR24 (24-dehydrocholesterol reductase)
- EPCAM (epithelial cell adhesion molecule)
- FGFR3 (fibroblast growth factor receptor 3)
- GAL (galanin and GMAP prepropeptide)
- GAS1 (growth arrest specific 1)
- HSP90B1 (heat shock protein 90 beta family member 1)
- LAPTM4B (lysosomal protein transmembrane 4 beta)
- NFKBIA (NFKB inhibitor alpha)
- OBSL1 (obscurin like cytoskeletal adaptor 1)
- RGS1 (regulator of G protein signaling 1)
- SCD (stearoyl-CoA desaturase)
- SOX11 (SRY-box transcription factor 11)
- SST (somatostatin)
- STX1A (syntaxin 1A)
- TENT5C (terminal nucleotidyltransferase 5C)
- TMBIM6 (transmembrane BAX inhibitor motif containing 6)
- TMT1A (thiol methyltransferase 1A)
- TPSAB1 (tryptase alpha/beta 1)
- UBE2S (ubiquitin conjugating enzyme E2 S)
- VCAM1 (vascular cell adhesion molecule 1)
- WT1 (WT1 transcription factor)

Down-regulated or lower (58):
ABLIM1 ADAMTS1 ADRB2 BASP1 CCN2 CDK5R1 CELF2 CEP15 CITED2 CLU CRYAB CSNK1E DMD DMTF1 EED EPHA3 FABP7 FUBP1 GADD45B GOLGA8B GPRC5A H2AC25 ID2 LRRN3 LUC7L3
MAT2A METTL3 MFAP5 MSMB MTSS1 MUC1 N4BP2L2 NNMT NRN1 NSUN5P2 OGT OXA1L PRKAG2 PSMD5 RARRES1 RHOB RSRP1 RUFY3 SAMD4A SEL1L3 SERPINB2 SERPINB9 SLC1A1 TACSTD2 TAP1
TBP TFPI2 THBS1 THSD7A TM4SF1 TPD52L1 ZIC1 ZMYM2
